Organism: Homo sapiens
Source: Harmonizome dataset CMAP Signatures of Differentially Expressed Genes for Small Molecules
Set type: small molecule perturbation
Association: gene-small molecule associations by differential expression of gene following small molecule perturbation
Measurement: gene expression by microarray

Increased expression (99):
- FGF18 (fibroblast growth factor 18)
- PLK3 (polo like kinase 3)
- FBN1 (fibrillin 1)
- S100A9 (S100 calcium binding protein A9)
- HCN2 (hyperpolarization activated cyclic nucleotide gated potassium and sodium channel 2)
- ASPHD1 (aspartate beta-hydroxylase domain containing 1)
- MAP4 (microtubule associated protein 4)
- BCL2 (BCL2 apoptosis regulator)
- GAS7 (growth arrest specific 7)
- BTF3P11 (basic transcription factor 3 pseudogene 11)
- KLHL11 (kelch like family member 11)
- PCDHGA10 (protocadherin gamma subfamily A, 10)
- DLX4 (distal-less homeobox 4)
- AIM2 (absent in melanoma 2)
- BRF1 (BRF1 general transcription factor IIIB subunit)
- PTCRA (pre T cell antigen receptor alpha)
- CYBB (cytochrome b-245 beta chain)
- TNFRSF25 (TNF receptor superfamily member 25)
- CYP3A5 (cytochrome P450 family 3 subfamily A member 5)
- CDK14 (cyclin dependent kinase 14)
- PDE10A (phosphodiesterase 10A)
- ADRB1 (adrenoceptor beta 1)
- ARNT (aryl hydrocarbon receptor nuclear translocator)
- TRIM10 (tripartite motif containing 10)
- AKAP8L (A-kinase anchoring protein 8 like)
- CD40 (CD40 molecule)
- TTC38 (tetratricopeptide repeat domain 38)
- ATXN2L (ataxin 2 like)
- FHL1 (four and a half LIM domains 1)
- NID1 (nidogen 1)
- DOCK5 (dedicator of cytokinesis 5)
- PKNOX2 (PBX/knotted 1 homeobox 2)
- NOP16 (NOP16 nucleolar protein)
- RFTN1 (raftlin, lipid raft linker 1)
- IL4R (interleukin 4 receptor)
- NCOA2 (nuclear receptor coactivator 2)
- ZER1 (zyg-11 related cell cycle regulator)
- VAMP2 (vesicle associated membrane protein 2)
- TTLL1 (TTL family tubulin polyglutamylase complex subunit L1)
- SYNDIG1 (synapse differentiation inducing 1)
- ARID3B (AT-rich interaction domain 3B)
- SYP (synaptophysin)
- TRIM3 (tripartite motif containing 3)
- SLC17A2 (solute carrier family 17 member 2)
- ATP9B (ATPase phospholipid transporting 9B)
- PCDHB13 (protocadherin beta 13)
- BICDL1 (BICD family like cargo adaptor 1)
- SIRT5 (sirtuin 5)
- OR1D2 (olfactory receptor family 1 subfamily D member 2)
- PTPN22 (protein tyrosine phosphatase non-receptor type 22)
- CYP39A1 (cytochrome P450 family 39 subfamily A member 1)
- IRF2BP1 (interferon regulatory factor 2 binding protein 1)
- HIC2 (HIC ZBTB transcriptional repressor 2)
- SYT5 (synaptotagmin 5)
- PI4K2A (phosphatidylinositol 4-kinase type 2 alpha)
- IGFBP3 (insulin like growth factor binding protein 3)
- PRND (prion like protein doppel)
- PDE4DIP (phosphodiesterase 4D interacting protein)
- KRT17 (keratin 17)
- ZNF137P (zinc finger protein 137, pseudogene)
- IFT27 (intraflagellar transport 27)
- CEACAM6 (CEA cell adhesion molecule 6)
- NR3C1 (nuclear receptor subfamily 3 group C member 1)
- HIVEP3 (HIVEP zinc finger 3)
- FBXL7 (F-box and leucine rich repeat protein 7)
- CPQ (carboxypeptidase Q)
- DRD2 (dopamine receptor D2)
- CDC42BPA (CDC42 binding protein kinase alpha)
- VPS13B (vacuolar protein sorting 13 homolog B)
- RAB6B (RAB6B, member RAS oncogene family)
- GRM7 (glutamate metabotropic receptor 7)
- ESS2 (ess-2 spliceosome associated protein)
- MICAL1 (microtubule associated monooxygenase, calponin and LIM domain containing 1)
- TNS1 (tensin 1)
- PRR5 (proline rich 5)
- PIGC (phosphatidylinositol glycan anchor biosynthesis class C)
- C8A (complement C8 alpha chain)
- RGS5 (regulator of G protein signaling 5)
- TAP2 (transporter 2, ATP binding cassette subfamily B member)
- H4C5 (H4 clustered histone 5)
- CYP2C9 (cytochrome P450 family 2 subfamily C member 9)
- LGALS14 (galectin 14)
- PIK3IP1 (phosphoinositide-3-kinase interacting protein 1)
- S100A8 (S100 calcium binding protein A8)
- SCNN1A (sodium channel epithelial 1 subunit alpha)
- ZNF419 (zinc finger protein 419)
- S100A7 (S100 calcium binding protein A7)
- ATG10 (autophagy related 10)
- C3orf18 (chromosome 3 open reading frame 18)
- RNF122 (ring finger protein 122)
- SOX18 (SRY-box transcription factor 18)
- TIMP3 (TIMP metallopeptidase inhibitor 3)
- NIPAL3 (NIPA like domain containing 3)
- IFI6 (interferon alpha inducible protein 6)
- SCARA3 (scavenger receptor class A member 3)
- TSC22D2 (TSC22 domain family member 2)
- RASGRP2 (RAS guanyl releasing protein 2)
- NXF2 (nuclear RNA export factor 2)
- MRE11 (MRE11 double strand break repair nuclease)

Decreased expression (98):
AARSD1, ABHD17B, ABHD18, ACSL4, ADGRG2, ALPK1, ARID3A, ATAD5, ATP11B, ATP8B1, BMP4, C5AR2, C9orf40, CABYR, CCDC186, CCT6B, CD82, CNNM4, CORT, CPPED1, CRABP1, CTAGE9, DCAF10, DGAT1, DNMT3A,
DRD1, DSPP, EAF2, ERCC4, FAM131A, FHOD1, FLCN, FRK, FUZ, GINS4, GPR19, GTF2A1, GUSBP3, H4C11, H4C6, HP1BP3, IFT140, IGSF1, IL15RA, IQSEC2, ITPKC, KCNF1, KIAA0894, KLF7, KLHL26,
LINC00115, LINS1, LOC100287590, MAGEF1, MAP9, MFSD11, NAG18, NKAIN1, NLK, OPA3, OTUB2, PCDHA5, PDE8B, PIGQ, PIP5K1C, PITPNM1, PLCB3, PLXND1, PMM1, POLH, PPP1R3C, PPT2, PRSS22, RAD51AP1, RIGI,
RPGR, SEZ6L2, SH3BGR, SIK1, SLC9A1, SMPD2, STARD13, TFAP4, TLN1, TNS2, TOP6BL, TRABD, TRIM16, TTBK2, TUBA3C, USP36, WFDC2, ZNF329, ZNF35, ZNF430, ZNF574, ZNF652, ZNF778

Gene set: imipenem-5997
